Gene list: CPC019 HA1E 6H-wortmannin-10.0
Species: Homo sapiens
Database: Enrichr library LINCS L1000 Chem Pert
Set type: genes differentially expressed after treatment with a drug or compound
Resource: https://clue.io/

Up-regulated or higher (87):
ACAP1, ADAM11, ADAM28, ADCYAP1, ADIPOR2, ANK2, ANO2, AP2S1, APOBR, ARG2, ARHGEF3, ARL3, ASCL1, ATP2C1, ATP5F1E, BOP1, C2orf68, C2orf72, CAPN10, CASP10, CBLL1, CCDC106, CCDC92, CDADC1, CFH,
CLEC4A, COL1A1, CSTF2T, CTF1, CTSB, CTSK, CUL5, CYLD, CYP3A43, CYP46A1, DACT1, DCAF6, DECR1, DENR, DEXI, DNAH6, DUSP7, E2F2, EHD2, ELAC2, EPHB1, EPOR, ESR1, FBLN1, FBLN5,
FERMT2, FMO2, FOSL2, FOXG1, FPGS, GART, GATA3, GPER1, HIGD1B, HIGD2A, ILK, INPP5D, KCND3, KPNB1, KXD1, MAMLD1, MICALL1, MPC2, MVB12B, NIPSNAP1, NMT1, NR3C1, NUCB2, NUP62, OGT,
PKP3, PTK2B, PTMA, RAP1GAP, RFC2, SCRN1, SKIC2, SPAG7, SPR, UBE2C, WIPI1, ZNF365

Down-regulated or lower (66):
ZNF79 NRXN2 CD27 BTF3P11 APBB2 IGFBP2 ABHD2 ZNHIT2 ADCK2 ARMC1 NPAS2 PARM1 ZNHIT6 SLC22A1 GRM5 ALOX5AP ADH5 CDKN2A NRG1 ZKSCAN5 LOC100287483 WNT7A SPINK2 ICAM2 MPP3
NRIP3 ARL8B FGA BATF CA5BP1 YRDC PDIA6 DYRK1B APLNR GABBR1 NPM1 IGFBP1 INTS9 GAPVD1 ATXN10 LPGAT1 OR10J1 TNIP1 DDX19A CALM1 P2RY2 CORO1A AKR1B1 DSG2 RBCK1
ZNF787 AP3S2 ARMH3 PLXNA1 ITGB4 ZNHIT3 P2RY14 BTBD7 TAF6 HBS1L WSB2 HOMER2 LMX1B CRHR2 IDH3A ZNF783
